Organism: Homo sapiens
Source: Enrichr library HDSigDB Human 2021
Set type: gene signatures collected for Huntington's disease research
Resource: https://www.hdinhd.org/

Genes (22):
VSNL1, SYNPR, SNAP25, CHGB, CIT, SCN2A, NRXN3, CCK, SCG2, MEG3, THY1, CELF4, MAP7D2, TMEM130, CKMT1B, CKMT1A, GABRA1, UNC80, CAMK2A, GABRG2, DNM1, GABRB2

Gene list: Top 20 Neuron-Enriched Genes PMID26060301
Study: PMID:26060301
